Gene list: SAFB2
Species: Homo sapiens
Database: Harmonizome dataset CM4AI KOLF21J CRISPRi Gene Perturbation Atlas
Description: scaffold attachment factor B2.  (NCBI Entrez Gene Database, 9667)
Set type: gene perturbation
Association: gene-gene perturbation associations by differential expression of gene A following perturbation of gene B
Measurement: gene expression by RNA-seq

Increased expression (253):
TREM1, OLIG3, BATF, ASB12, MUSK, DIRAS3, FLI1, ADAD2, MYOM3, BRINP2, PTGFR, GFAP, MUC5B, SKOR2, SCG2, KLRK1, HEATR9, IL22RA1, TNFRSF6B, MUC6, CELA3B, TMEM151A, HORMAD2, SLC4A9, GSG1,
F7, B3GALT2, RFX6, NT5E, PTK6, TRPC5OS, BMP7, PTGS1, OR4D9, TPPP, ITIH4, SLC22A9, NPIPA7, FOXJ1, NUDT18, C1orf146, GMFG, TMEM217, SLC28A3, SLC28A2, CPB2, TTLL8, ANKK1, SOWAHB, SPDYE11,
PRDM8, FAM167A, COXFA4L3, PLAAT4, NECTIN4, TMOD4, AVPR1B, ST6GALNAC1, GPX5, CLDN16, CAPN3, SCEL, TRPC7, LORICRIN, FLACC1, H2BW2, OR9H1, DRC11L, CIMAP2, LY6S, KIF1C-AS1, C1orf232, SRARP, RHEX, CFAP276,
TMEM225B, TCERG1L, KRT80, TMPRSS3, HAPLN2, CD48, PANX2, OAS3, PCDHA2, SPDYE6, SCARA5, TCP11L2, HLF, HMGCLL1, DMBX1, UBL4B, C1QTNF8, FOXC2, MYL10, ZNF441, ARMCX5-GPRASP2, KL, IL16, MOV10L1, VCX3A,
PGLYRP1, CCR9, CD5, SLC22A6, MAEL, SAMHD1, FNDC8, SRRM5, CH25H, GRIN1, TESPA1, CXCR2, NOX3, FHDC1, ADAM7, SULT2A1, WFIKKN2, CASS4, STMND1, ANKRD33, DBX2, NAP1L3, DNAJC25, AGR2, RUFY4,
PRSS51, CNBD1, SMYD1, KCNC2, C11orf16, SCN3A, TAAR1, RBM24, ANKRD55, GSTA2, VAV1, GPC3, TSPAN19, POU4F1, REG1A, OTP, FAM151A, PRR35, CFAP47, CBX8, GABRR1, RSPH10B, ENTPD8, UPK1B, C22orf42,
APBB1IP, NUPR1, LMOD3, FBXO47, EGR2, GCNT3, FAM9B, MNX1, LKAAEAR1, NLRP3, TMEM213, AHSG, FOXP3, KCNK10, TAS2R43, RNF148, C10orf90, SSX1, PADI6, TRPM2, XCR1, CYP4A22, SLC10A4, EPHB3, PODN,
NPR3, ADGRF1, SLITRK3, WFDC13, VTCN1, AREG, ICAM5, ZNF534, NAT10, MYORG, ATAD3C, SYTL5, SRRT, VEPH1, SPEF1, MPP4, NR1I2, TMEM243, GNL1, DHFR2, OGFOD2, KDM3A, ARG2, CATSPERG, SIRPA,
PARP11, VPREB3, SH2D7, SLC2A2, USP9X, ELAC1, HNRNPUL1, PIK3R2, TIMM9, DGKK, PABIR2, KLF15, ABCC1, RYR1, TXK, SSC4D, N4BP3, BANF1, SERINC5, RPN2, MTHFSD, ZNF775, AMPD3, TEX264, NOP10,
TPP1, TRIM65, RBL2, CHMP4A, TGFBR2, RABIF, PPFIA3, CSRNP2, SACK1G, SPC25, NUDT16L1, ADI1, SHC1, ACYP2, DYNC2I2, GRK4, DRC2, UTRN, RARG, HIVEP2, ARFGAP3, CYB5R3, RUVBL1, MIPEP, PARP8,
EEFSEC, NCLN, ZNF746

Decreased expression (108):
- IFI6 (interferon alpha inducible protein 6)
- DZANK1 (double zinc ribbon and ankyrin repeat domains 1)
- NOS2 (nitric oxide synthase 2)
- POU3F4 (POU class 3 homeobox 4)
- KMO (kynurenine 3-monooxygenase)
- HSF5 (heat shock transcription factor 5)
- LBHD1 (LBH domain containing 1)
- TBP (TATA-box binding protein)
- CYP2C18 (cytochrome P450 family 2 subfamily C member 18)
- HSPA1L (heat shock protein family A (Hsp70) member 1 like)
- CDHR4 (cadherin related family member 4)
- CD86 (CD86 molecule)
- ALK (ALK receptor tyrosine kinase)
- TNFRSF9 (TNF receptor superfamily member 9)
- LHX6 (LIM homeobox 6)
- PROM2 (prominin 2)
- CYSRT1 (cysteine rich tail 1)
- BMP8A (bone morphogenetic protein 8a)
- WNK4 (WNK lysine deficient protein kinase 4)
- IPCEF1 (interaction protein for cytohesin exchange factors 1)
- NRG2 (neuregulin 2)
- TXLNB (taxilin beta)
- IL32 (interleukin 32)
- TLL1 (tolloid like 1)
- SLC52A1 (solute carrier family 52 member 1)
- PARVG (parvin gamma)
- KCTD18 (potassium channel tetramerization domain containing 18)
- WNT16 (Wnt family member 16)
- NIBAN3 (niban apoptosis regulator 3)
- GBX1 (gastrulation brain homeobox 1)
- DNAI7 (dynein axonemal intermediate chain 7)
- LMX1B (LIM homeobox transcription factor 1 beta)
- CIMAP1D (CIMAP1 family member D)
- PPP3CB (protein phosphatase 3 catalytic subunit beta)
- SAMD11 (sterile alpha motif domain containing 11)
- PABPC5 (poly(A) binding protein cytoplasmic 5)
- KLC3 (kinesin light chain 3)
- EPS15L1 (epidermal growth factor receptor pathway substrate 15 like 1)
- CCDC183 (coiled-coil domain containing 183)
- ACOT2 (acyl-CoA thioesterase 2)
- PRB2 (proline rich protein BstNI subfamily 2)
- ESR1 (estrogen receptor 1)
- DNASE1L1 (deoxyribonuclease 1 like 1)
- RELN (reelin)
- CFAP43 (cilia and flagella associated protein 43)
- RBM20 (RNA binding motif protein 20)
- ZNF835 (zinc finger protein 835)
- DDX31 (DEAD-box helicase 31)
- SBK2 (SH3 domain binding kinase family member 2)
- SCN1B (sodium voltage-gated channel beta subunit 1)
- VASP (vasodilator stimulated phosphoprotein)
- KCP (kielin cysteine rich BMP regulator)
- ADM5 (adrenomedullin 5 (putative))
- PCDHB15 (protocadherin beta 15)
- SPINT4 (serine peptidase inhibitor, Kunitz type 4)
- CLPTM1 (CLPTM1 regulator of GABA type A receptor forward trafficking)
- C3orf62 (chromosome 3 open reading frame 62)
- CPOX (coproporphyrinogen oxidase)
- GARS1 (glycyl-tRNA synthetase 1)
- PCSK1 (proprotein convertase subtilisin/kexin type 1)
- FSD2 (fibronectin type III and SPRY domain containing 2)
- PRKCSH (PRKCSH beta subunit of glucosidase II)
- GPX7 (glutathione peroxidase 7)
- DNAI1 (dynein axonemal intermediate chain 1)
- CALR (calreticulin)
- ZBTB38 (zinc finger and BTB domain containing 38)
- CNTN3 (contactin 3)
- TINF2 (TERF1 interacting nuclear factor 2)
- SLC44A5 (solute carrier family 44 member 5)
- SSNA1 (SS nuclear autoantigen 1)
- CASP3 (caspase 3)
- PPIL4 (peptidylprolyl isomerase like 4)
- CBARP (CACN subunit beta associated regulatory protein)
- STARD7 (StAR related lipid transfer domain containing 7)
- ZNF567 (zinc finger protein 567)
- SH2B2 (SH2B adaptor protein 2)
- FKBP14 (FKBP prolyl isomerase 14)
- CNOT10 (CCR4-NOT transcription complex subunit 10)
- ASXL2 (ASXL transcriptional regulator 2)
- NR2C1 (nuclear receptor subfamily 2 group C member 1)
- NDUFA11 (NADH:ubiquinone oxidoreductase subunit A11)
- PLXNB1 (plexin B1)
- ZDHHC20 (zDHHC palmitoyltransferase 20)
- CAND1 (cullin associated and neddylation dissociated 1)
- NDUFA3 (NADH:ubiquinone oxidoreductase subunit A3)
- BKGD (beta-keto-L-gulonate decarboxylase)
- DNAJC3 (DnaJ heat shock protein family (Hsp40) member C3)
- CTTNBP2 (cortactin binding protein 2)
- ZNF845 (zinc finger protein 845)
- LRP3 (LDL receptor related protein 3)
- NECTIN1 (nectin cell adhesion molecule 1)
- TMEM43 (transmembrane protein 43)
- SOD2 (superoxide dismutase 2)
- FLNB (filamin B)
- BSG (basigin (Ok blood group))
- COMMD3 (COMM domain containing 3)
- BLTP2 (bridge-like lipid transfer protein family member 2)
- PSMD10 (proteasome 26S subunit, non-ATPase 10)
- RAB42 (RAB42, member RAS oncogene family)
- OPCML (opioid binding protein/cell adhesion molecule like)
- SAFB2 (scaffold attachment factor B2)
- SNX9 (sorting nexin 9)
- CORO2B (coronin 2B)
- HPS4 (HPS4 biogenesis of lysosomal organelles complex 3 subunit 2)
- NTPCR (nucleoside-triphosphatase, cancer-related)
- ZNF814 (zinc finger protein 814)
- POLR1E (RNA polymerase I subunit E)
- H2AC16 (H2A clustered histone 16)
